# CPC006 SW620 6H-BRD-K90826279-20.0

Organism: Homo sapiens
Source: Enrichr library LINCS L1000 Chem Pert
Set type: genes differentially expressed after treatment with a drug or compound
Resource: https://clue.io/

Up-regulated or higher (76):
RPA1, ZNHIT1, CXCR1, TICAM1, FERMT2, ADH5, MTCL1, PTN, ITGB3, ZP2, ZZEF1, ZNF84, PLPBP, MAP2K7, GOLGA2, POLR1HASP, TSEN2, NPBWR2, EDA, ITGB1BP1, MTMR7, ST3GAL6, REEP4, PDGFRA, AGAP2,
RREB1, PLCE1, IPO9, CEP76, ASPN, MAP2K2, ANXA2P2, NPY, COMMD8, PIN1, ZNRF4, CDC42EP4, MRPS16, IFT122, ADAM28, GUF1, DNAI2, ZYX, IDH3G, ZRSR2, STK38, COL4A3, FRMPD1, ADRA1A, NR2F6,
KRIT1, KBTBD2, XK, NPEPL1, PRDM1, AQP7, ALDH18A1, ZSCAN16, ATRAID, ANK2, IGF1R, ANXA2P1, VAT1, POLE2, CCNB1, ETV2, TSPAN6, ATP6V0E1, ABCC5, CDH3, ZNF93, ASRGL1, IL16, CTNS, ARID4B,
ZNF839

Down-regulated or lower (25):
CACNA1I CBFA2T2 ARFIP1 C9 BIRC3 ELF5 NTRK2 ZNF10 GRIP2 ARID1A CCDC59 CLCNKB ATP6V1E1 PRCP CD40 ASPH C11orf71 CALML5 DAXX GFPT2 RMC1 ADCY2 H3C11 ADRB3 DRD1
